Gene list: CPC003 PC3 24H-BRD-K03015355-10.0
Species: Homo sapiens
Database: Enrichr library LINCS L1000 Chem Pert
Set type: genes differentially expressed after treatment with a drug or compound
Resource: https://clue.io/

Up-regulated or higher (16):
- ARHGAP33 (Rho GTPase activating protein 33)
- ARHGAP35 (Rho GTPase activating protein 35)
- ASAH1 (N-acylsphingosine amidohydrolase 1)
- ATF4 (activating transcription factor 4)
- AURKA (aurora kinase A)
- BHLHE40 (basic helix-loop-helix family member e40)
- BMP15 (bone morphogenetic protein 15)
- EID1 (EP300 interacting inhibitor of differentiation 1)
- EN1 (engrailed homeobox 1)
- ESR1 (estrogen receptor 1)
- FMO2 (flavin containing dimethylaniline monoxygenase 2)
- HNRNPH2 (heterogeneous nuclear ribonucleoprotein H2)
- NOS3 (nitric oxide synthase 3)
- NOX5 (NADPH oxidase 5)
- ZNF821 (zinc finger protein 821)
- ZNF83 (zinc finger protein 83)

Down-regulated or lower (17):
SLC5A6, PTPN21, MVB12B, ALDH7A1, MTERF3, RFC5, HEXIM1, NMT1, HYAL4, DUSP26, COPZ1, IGFBP1, C2, ACAA2, BAIAP3, AASS, CCND1
